# Folic acid_HOP62

Organism: Homo sapiens
Source: Harmonizome dataset Tahoe Therapeutics Tahoe 100M Perturbation Atlas
Set type: drug perturbation
Association: gene-drug perturbation associations by differential expression of gene following drug perturbation
Measurement: gene expression by RNA-seq

Folic acid perturbation in HOP62 cell line (Tahoe Therapeutics)

Increased expression (100):
FN1, SERPINE1, CD44, GAPDH, DST, HMGA2, NDRG1, MAP4K4, DCBLD2, PLOD2, COL6A3, AHNAK, UACA, ASPH, ENO1, ANXA2, MYH9, YWHAZ, VIM, FNDC3B, IGF2, EXT1, MAP1B, PTPN14, MYO10,
ERRFI1, RAI14, PKM, COL6A1, ITGA2, PPFIBP1, DNMBP, GBE1, CLIC4, CDCP1, SPARC, RFX8, TRIO, MSN, KPNA4, JARID2, NALF1, ITGA3, PGK1, VCL, SMAD3, MCL1, PRELID2, PHLDA1, TGFBI,
FLNB, SPOCK1, GLIS3, TANC2, PTK2, ACTN4, GFPT2, LDHA, PRKCA, HSP90AB1, CTNNA1, STC1, LAMC1, TENM2, MPRIP, TMSB10, ELL2, SPTBN1, LOX, COL5A1, TEAD1, SEPTIN9, SIPA1L3, PLAUR, IGFBP3,
TUBB6, KCNQ5, RRM2, MACF1, HSP90AA1, LPP, ZBTB38, PITPNC1, VEGFC, PRKDC, DIAPH2, TOP2A, UBR5, RAD51B, BICD1, AGAP1, IGF2BP2, VMP1, LOXL2, NUMB, NR3C1, ETV6, PPARD, TGFB1, SMYD3

Decreased expression (100):
RPS6 TPT1 FNIP1 GOLGB1 AKAP9 MT2A RPS8 GOLGA4 RPL9 RPL31 RPL12 AFF3 PHF3 RPL37A RPL34 RPL23 NUFIP2 NAP1L1 BACE2 RPL35A NAV2 RPS24 ADAM32 MT1E RABGEF1
ITPR1 MMP12 AEBP2 GFPT1 RBMS3 RPL11 DENND5B SQSTM1 NUP98 TXLNG IL11 CCDC138 RPL37 AKAP12 ATP1B3 PNISR RPS3 GRB10 RPL26 CD55 PAPPA ERLEC1 ARHGAP5 ZFC3H1 HNRNPH1
SUPT3H FHIP1A ANKUB1 DDX5 HSPG2 NKTR FBXL2 PPFIA1 HNRNPC RBM25 TTC3 ZRANB2 ZCCHC7 AFTPH NABP1 GOLGA2 SEC62 CLASRP ZHX2 OGA TMEM41B RAB3GAP2 GPC5 EVI5 MAGI2
RAB7A RPS12 EIF2S2 PGM3 RPS27A SNX14 ERN1 RPS13 EIF5B STPG4 DDX17 USP53 WNT2B TVP23C-CDRT4 TRPS1 CEBPZ RBM39 PCF11 HNRNPA2B1 TIAM2 TRPC4AP UGCG LRRFIP2 TAF1D SLC17A5
